Organism: Homo sapiens
Source: Enrichr library LINCS L1000 Chem Pert
Set type: genes differentially expressed after treatment with a drug or compound
Resource: https://clue.io/

Up-regulated or higher (71):
- ADCYAP1 (adenylate cyclase activating polypeptide 1)
- AMDHD2 (amidohydrolase domain containing 2)
- ANXA11 (annexin A11)
- APOO (apolipoprotein O)
- ARHGAP19 (Rho GTPase activating protein 19)
- ARHGAP28 (Rho GTPase activating protein 28)
- ARID5B (AT-rich interaction domain 5B)
- ATP11A (ATPase phospholipid transporting 11A)
- ATP5F1D (ATP synthase F1 subunit delta)
- BTN3A3 (butyrophilin subfamily 3 member A3)
- C6orf62 (chromosome 6 open reading frame 62)
- CASP10 (caspase 10)
- CBLB (Cbl proto-oncogene B)
- CCDC59 (coiled-coil domain containing 59)
- CEACAM21 (CEA cell adhesion molecule 21)
- CFH (complement factor H)
- CLDN7 (claudin 7)
- COL5A3 (collagen type V alpha 3 chain)
- COL6A1 (collagen type VI alpha 1 chain)
- CORO1A (coronin 1A)
- CPLX2 (complexin 2)
- CREB1 (cAMP responsive element binding protein 1)
- CRLF3 (cytokine receptor like factor 3)
- CSTF2T (cleavage stimulation factor subunit 2 tau variant)
- CTDP1 (CTD phosphatase 1)
- DICER1 (dicer 1, ribonuclease III)
- DPM2 (dolichyl-phosphate mannosyltransferase subunit 2, regulatory)
- DTNA (dystrobrevin alpha)
- EDA (ectodysplasin A)
- EFHD1 (EF-hand domain family member D1)
- EGF (epidermal growth factor)
- EGFR (epidermal growth factor receptor)
- EMC7 (ER membrane protein complex subunit 7)
- ESR1 (estrogen receptor 1)
- FRY (FRY microtubule binding protein)
- GCFC2 (GC-rich sequence DNA-binding factor 2)
- GPR107 (G protein-coupled receptor 107)
- GRIN2A (glutamate ionotropic receptor NMDA type subunit 2A)
- GULP1 (GULP PTB domain containing engulfment adaptor 1)
- GZMA (granzyme A)
- H2AC11 (H2A clustered histone 11)
- HAVCR1 (hepatitis A virus cellular receptor 1)
- HNF4G (hepatocyte nuclear factor 4 gamma)
- HOXA1 (homeobox A1)
- ITGA2B (integrin subunit alpha 2b)
- JPT2 (Jupiter microtubule associated homolog 2)
- NARS2 (asparaginyl-tRNA synthetase 2, mitochondrial)
- NOS3 (nitric oxide synthase 3)
- NOX5 (NADPH oxidase 5)
- NSUN6 (NOP2/Sun RNA methyltransferase 6)
- POLR1C (RNA polymerase I and III subunit C)
- PSMA2 (proteasome 20S subunit alpha 2)
- RAD51C (RAD51 paralog C)
- RAP1GAP (RAP1 GTPase activating protein)
- RREB1 (ras responsive element binding protein 1)
- SPEN (spen family transcriptional repressor)
- TBXA2R (thromboxane A2 receptor)
- TCP10L3 (t-complex 10 like 3 (pseudogene))
- TGM2 (transglutaminase 2)
- TMEM106C (transmembrane protein 106C)
- TPI1 (triosephosphate isomerase 1)
- UBE2C (ubiquitin conjugating enzyme E2 C)
- UBQLN2 (ubiquilin 2)
- ZNF839 (zinc finger protein 839)
- ZNF84 (zinc finger protein 84)
- ZNF93 (zinc finger protein 93)
- ZNHIT1 (zinc finger HIT-type containing 1)
- ZNRF4 (zinc and ring finger 4)
- ZP2 (zona pellucida glycoprotein 2)
- ZPBP (zona pellucida binding protein)
- ZRSR2 (zinc finger CCCH-type, RNA binding motif and serine/arginine rich 2)

Down-regulated or lower (84):
ABCA2, ADAM20, ADAM23, ADCK2, ADD3, AKAP13, ALOX5AP, ALPK3, ARL3, ARPC2, ASMT, ASPN, ATXN7L1, AURKA, B3GALT1, BHLHE40, BNC2, C2, CA4, CACYBP, CANT1, CAPN9, CAPNS1, CCDC144A, CCDC40,
CCL18, CCNK, CCR3, CD24, CDK9, CEACAM5, CEACAM6, CEBPB, CENPC, CEP97, CHIC2, CHL1, CHN2, COPB2, COX7A2L, CREB1, CSNK2A1, CSPG4, CYLD, DAG1, DCAF6, DCP1A, DCPS, DECR2, DYNC2LI1,
EIF2B3, EML3, EPB41L1, EVA1B, FAT1, FRMPD4, GFPT1, H3C11, HDAC6, HFE, KDR, KIF14, LYRM1, MAP4K4, MAPKAPK2, MOG, MTHFD2, MVB12B, NCKAP1, NOSIP, NPEPL1, NPRL3, NR0B1, NR0B2, PLS1,
RAB11B, RETREG2, RUVBL1, SCP2, TASOR, TMCO1, TMEM109, TRIM2, TSPAN3

Gene list: CPC003 PC3 24H-strophantine octahydrate-10.0
